Set: LJP005 HA1E 24H-pelitinib-1.11
Species: Homo sapiens
Database: Enrichr library LINCS L1000 Chem Pert
Set type: genes differentially expressed after treatment with a drug or compound
Resource: https://clue.io/

Up-regulated or higher (63):
MAP7, COL3A1, HTATIP2, ARHGEF2, TFAP2A, PHGDH, IFI6, SLC3A2, DDX3Y, SLC1A4, VDAC1, TGIF1, CEBPG, HMOX1, DHDDS, EPAS1, KCNJ2, GCH1, CXCR4, SLC38A1, EIF5A, BEX1, TSC22D3, CHI3L1, ASS1,
CBS, FRY, RNF13, IDO1, DDIT4, POSTN, NAV2, ASNS, LAMP3, LIMCH1, ALDH5A1, CEBPB, NRCAM, ENPP2, PTPRO, RFTN1, MTHFD2, ID1, LAMA3, IGL, IFNGR1, RBP1, SULF1, TRIB3, NTRK2,
PCK2, CDKN1A, CXCL9, NEBL, GRIA2, PSAT1, PEX6, MTCL1, SLC7A11, PSMB9, WARS1, NTS, ABLIM1

Down-regulated or lower (61):
- TOX3 (TOX high mobility group box family member 3)
- XIST (X inactive specific transcript)
- ENC1 (ectodermal-neural cortex 1)
- PLAT (plasminogen activator, tissue type)
- LRRC17 (leucine rich repeat containing 17)
- SULT1C2 (sulfotransferase family 1C member 2)
- MUC16 (mucin 16, cell surface associated)
- HMGCS1 (3-hydroxy-3-methylglutaryl-CoA synthase 1)
- INSIG1 (insulin induced gene 1)
- AKAP12 (A-kinase anchoring protein 12)
- BNIP3 (BCL2 interacting protein 3)
- TGFBI (transforming growth factor beta induced)
- REG3A (regenerating family member 3 alpha)
- DPYSL3 (dihydropyrimidinase like 3)
- TM4SF1 (transmembrane 4 L six family member 1)
- ST6GAL1 (ST6 beta-galactoside alpha-2,6-sialyltransferase 1)
- LAPTM4B (lysosomal protein transmembrane 4 beta)
- TGFBR2 (transforming growth factor beta receptor 2)
- F2RL1 (F2R like trypsin receptor 1)
- PGAM1 (phosphoglycerate mutase 1)
- PGM1 (phosphoglucomutase 1)
- SQLE (squalene epoxidase)
- SLC25A46 (solute carrier family 25 member 46)
- DEFB1 (defensin beta 1)
- AMIGO2 (adhesion molecule with Ig like domain 2)
- CA12 (carbonic anhydrase 12)
- ENO2 (enolase 2)
- CSGALNACT1 (chondroitin sulfate N-acetylgalactosaminyltransferase 1)
- DEGS1 (delta 4-desaturase, sphingolipid 1)
- MATN2 (matrilin 2)
- SRPX (sushi repeat containing protein X-linked)
- SACS (sacsin molecular chaperone)
- TMEM45A (transmembrane protein 45A)
- CXCL8 (C-X-C motif chemokine ligand 8)
- LIF (LIF interleukin 6 family cytokine)
- CD24 (CD24 molecule)
- SLC5A3 (solute carrier family 5 member 3)
- REG1A (regenerating family member 1 alpha)
- SC5D (sterol-C5-desaturase)
- ITGA4 (integrin subunit alpha 4)
- P4HA1 (prolyl 4-hydroxylase subunit alpha 1)
- QPRT (quinolinate phosphoribosyltransferase)
- GLIPR1 (GLI pathogenesis related 1)
- TGM2 (transglutaminase 2)
- CRABP2 (cellular retinoic acid binding protein 2)
- FDFT1 (farnesyl-diphosphate farnesyltransferase 1)
- GRB14 (growth factor receptor bound protein 14)
- ALDOB (aldolase, fructose-bisphosphate B)
- TPI1 (triosephosphate isomerase 1)
- LGALS8 (galectin 8)
- CRYZ (crystallin zeta)
- RAI14 (retinoic acid induced 14)
- SST (somatostatin)
- CCNG1 (cyclin G1)
- AP3S1 (adaptor related protein complex 3 subunit sigma 1)
- GEM (GTP binding protein overexpressed in skeletal muscle)
- MSMO1 (methylsterol monooxygenase 1)
- TSPAN8 (tetraspanin 8)
- GALNT2 (polypeptide N-acetylgalactosaminyltransferase 2)
- IQGAP2 (IQ motif containing GTPase activating protein 2)
- AOC1 (amine oxidase copper containing 1)
